Set: xylazine-2132
Species: Homo sapiens
Database: Harmonizome dataset CMAP Signatures of Differentially Expressed Genes for Small Molecules
Set type: small molecule perturbation
Association: gene-small molecule associations by differential expression of gene following small molecule perturbation
Measurement: gene expression by microarray

Increased expression (99):
ABCA2 ABCB4 ACO2 ACRV1 ACTA2 ADARB1 ADRA1A ALDH1L1 ANK1 APOBEC3G APOH ARK2N ATP5F1C BDKRB1 BICDL1 CACNA1D CAMSAP2 CAPN9 CARMIL1 CCDC121 CCDC57 CD79B CDK20 CELP COL18A1
CPS1 CRKL CYP19A1 DHRS2 DHRS7 EDA EEF2KMT EPB41L4B EPHA5 EPS8L1 F5 FABP3 FUT6 GAL3ST4 GCFC2 GK2 GOSR2 GPR19 GRM1 GYG2 H2AX HOXA3 IL27RA JAM2 KCNJ5
KCTD2 KHK KLRB1 MAPK11 MBNL2 MCAM MDM2 MEF2C MINK1 MMP24 MTA2 MYH15 NEB NEK9 NF2 NR4A2 OAS2 OR1D2 OSBPL10 PARD6A PBXIP1 PCSK6 PLK3 POPDC2 PPP1R12B
PPP1R13B PPP2R2B PTCRA PYHIN1 RECQL5 RUNDC3B RYR1 RYR2 SIGLEC7 SIRPB1 SLC25A30 SLC35A2 SOCS1 SOX2 STRA6 TK2 TNFRSF25 TP53I3 TSKU UBOX5 UBR4 VHL ZNF135 ZNF821

Decreased expression (98):
C9orf40, ZBTB6, SCUBE3, ZNF254, PTDSS2, TAF15, FJX1, KLHL28, TMEM212, MAP3K3, GRAMD1B, F3, NFE2L3, PRKAB2, HYAL3, BHLHE41, PIGL, SLC25A10, C6orf47, PHACTR1, STAG3L4, PCOLCE2, RNF121, GTF2A1, ZNF354A,
EGR2, ASPN, CEP97, OGDH, JMJD4, RGS13, RPA4, GCH1, RHBDF2, DUSP8, DVL1, MYL5, ARMC7, RNPEPL1, TNNT1, MINAR1, RANBP17, FOSL1, POR, DNMBP, GAB2, C1orf105, ENTPD6, SYCP2, C3,
HOXA5, MARCKSL1, USB1, IGLL3P, RPAP2, PAFAH1B2, DHX57, POM121L2, TASP1, RHOH, FHL3, PAQR6, INPPL1, TTC23, DENND5B, STBD1, SHARPIN, H2AC14, CHM, SPATA7, NOD1, GSDMD, P2RX5, FMNL1, NTSR1,
GNL3LP1, PITX2, SPR, CCRL2, PGP, DDRGK1, EFNA3, CYP17A1, P2RY1, TNRC6B, CTNNBIP1, CA5BP1, CHD8, BBS7, FCGR2B, IPPK, KANSL1L, PPDPF, METRN, RHOBTB2, XRCC3, AXIN1, PRICKLE3
